Organism: Mus musculus
Source: Enrichr library RNAseq Automatic GEO Signatures Mouse
Set type: genes differentially expressed between conditions of a GEO RNA-seq study

Up-regulated or higher (250):
Filip1, Rhbdl3, Cdh19, Tnik, Rgs9, Fa2h, Opalin, Agbl4, Zfp459, Muc3a, Zfp831, Kcna5, Scn4b, Tenm1, Hkdc1, Lgi3, Me3, Otof, Atosa, Adra1d, Acvr1c, Actn2, Serpina9, Ttc39b, Cpne9,
Sult1a1, Hhip, Asic4, Pvalb, Ly6c1, Mog, Gm12715, Agt, Drc3, Sowahb, Galnt6, Myrf, Klhl15, Cdk18, Phkg1, Nkx6-2, Serpinb8, Ociad2, Zdhhc22, Pet117, Rgs14, Mypn, Capn11, Prodh, Etnppl,
Erich3, Hif3a, Eva1a, Shfl, Tmem278, Tmod1, Cntnap1, Gpr83, Spata6l, Prune2, Trim66, Plaat1, Mchr1, Pla2g3, Ltk, Fam78a, Rasal2, Ptpn3, Ankrd34c, Abca8b, Ppp1r3g, Hipk4, Vip, Tmem132d, Fn3k,
Phospho1, Necab3, Ankrd33b, Slc35f3, Tuba8, Casr, D7Ertd443e, Asb11, Ppp1r2, Neu4, Gm16485, Tmem82, F8, Nhsl2, CR974586.6, Coro6, Asah2, Lrrc10b, Gnb5, Mobp, Rin1, Klhl34, Atp13a4, Rnf150, Pygm,
Tmem215, Vamp1, Susd5, Rasd2, Chrm4, Grin2c, Ar, Syt10, Dgke, Nt5e, Cabp2, Dgkb, Hapln4, Mag, Gm4617, Wnt2, Exph5, Cacna1e, Ypel2, Ano3, Mal, Them6, Arhgap10, Gpr101, Tll1,
Htr2a, Deptor, Cep126, Aldh1a1, Flt3, Gjc2, Pde6a, Spata31f3, Slco1a4, Epha10, Tcap, Adcy5, Ermn, Klhl40, Slc24a4, Hrh3, Gm10118, Rab37, Ppp1r9a, Xirp2, Sh2d5, Kirrel2, Slc25a34, Rims2, Itga9,
Mbd5, Slk, BC048546, Jade2, Rps6kb2, Plpp6, Gm43498, Myl4, Gabrg3, Tmem125, Stk26, S100b, Pparg, Mt2, Mt1, Baiap3, Hace1, Mylk3, Bhlhe41, Kcna1, Enpp6, Mas1, Inf2, Retsat, Carns1,
Arhgap32, Chat, Cdh18, Gm9726, Rreb1, Syt12, Kctd16, Tmem91, Sytl2, Col25a1, Scn7a, Lamp5, Ntsr2, Col6a4, Myo1e, Rtkn, Krt20, Nos1ap, Cdh22, Ano2, AC109138.1, Prkg2, Ca7, Mme, Pld5,
Abi3bp, Aspa, Strn, Bdnf, Slc39a12, Cited4, Grin2b, Zkscan16, Rab26, Robo3, Pik3r5, Krt12, Tnnc1, Pde10a, CR974586.1, Kcnj6, Ly6a, Nipal4, Gng13, Cimip2a, Mertk, Myoc, Oprk1, Glra3, Plcxd1,
Gm17538, Gm14412, Abhd3, Adcy9, Sh3rf2, Ace2, Gjc3, Slc30a3, Ugt8a, Syt2, Pde1b, Plxnb3, Krt9, Cd4, Nek10, Dph6, Pitpnm1, Ankrd34b, Pcsk1, Fam107a, Col24a1, Gm10273, Npsr1, Amd-ps3, Cartpt

Down-regulated or lower (250):
Fabp7, Ptma, Cenpf, Npc2, Slc25a1, Kif4, Khdrbs3, Spef1, Marcks, Rps7-ps3, Pabpc4, Mki67, Nsd2, Kctd12, Maged2, Rps8, Sh3pxd2b, Ppib, Rbp1, Notch2, Slc38a2, Rpl13, Szrd1, Mtss2, Tpt1,
Ago1, Afap1, Mpst, Rps15, Atf6b, Pcdha9, Neurod6, Klk8, Cxadr, Eef1a1, Commd5, Pdpn, Tpx2, Ptbp1, Rpl13a, Bhlhe22, Prc1, Txndc17, Arpc5, Rps3, Eef1g, Casp9, Ctnnbip1, Mmp15, Rpl27,
Dcakd, Dnajc9, Eef1b2, Rpl21, Adgrv1, Rpl32, Psme2, Pwp1, Erlin2, Dad1, Arl8a, Atp5if1, Rpl9, Ccdc8, Rps24, Rplp1, Tmtc4, Ptms, S100a10, Ung, Pfn1, Pbk, Maz, Cdk5rap2, Syne2,
Tmem183a, Mcl1, Eef2, Igfbp2, Mcm6, Phgdh, Tubb2b, Adgra3, Marcksl1, Cd63, Smarce1, Tuba1a, Nutf2-ps1, Tubb3, Phb1, Plk1, Pdia6, Rps16, Mid1ip1, Rpl35a, Strip1, Cracd, Ephb2, Wdr18, Ifngr2,
Commd7, Hdgf, Hmgn2, BC029214, Stmn1, Slc1a4, Papss1, Pin4-ps, Rplp0, Nelfb, GM20390, Nes, Llgl1, Mtss1, Lsm12, Pclaf, Znrd2, Vwa1, Dpysl5, Rpsa, Arf5, Maf, Tmcc2, Rps6ka1, Clic1,
Ube2s, Vim, Foxj1, Akap12, Ssrp1, Sh3glb1, Pcdha12, G3bp1, Rala, Hjurp, Slc38a5, Nrep, Cnn3, Hmgn1, Shtn1, Psme1, Serpinh1, Aen, Prpsap2, Ccdc34, Plp2, Nasp, Rpl35, Uchl3, Rpl8,
Fam107b, Rbfa, Idh1, Acaca, Prdm16, 1810030O07Rik, Tkt, Aspm, Twsg1, H2ax, Fam167a, Ybx1, Cd24a, Aco1, Rnpep, Tbcb, Sox11, Suds3, Serp2, Dtx4, Vash1, Mfge8, Actg1, Arhgef26, Gm10275,
Rpl18, Yeats4, Ftl1, Rps4x, Septin9, Rpl19, Cad, Rps3a1, Psd2, Gm21972, Rplp2, Zc3h7b, Mmp14, Cyth3, Rps11, Rpl23a, Trim13, Smad5, Lhfpl2, Coil, Ybx3, Fkbp4, Pycr2, Dzip1, Sox2,
2810459M11Rik, Gm15500, Dpysl3, Xtbd1, Anp32b, Hbs1l, Homer3, Armc6, Sec61b, Crmp1, Mrpl28, Manf, Spr, Mmp24, Rnf180, Taldo1, Mrpl12, Hnrnpm, Bdh1, Tagln2, Rpl7, Id3, Ccnd2, Kif23, Nf2,
Pcdha11, Gnai2, Tubb5, Atp6v1g1, Txnl4a, Rps6, Cnih2, Nfix, Top2a, Tnc, Kif11, Hnrnpf, Fabp5, Gtf3a, Nid1, Dctd, Rps2, Rpl10, Lrp10, Mturn, Ap2s1, Ahsa2, Rps12-ps3, Smo, Atxn7l3

Set: Tandem Insulators Contacts Topological GSE138646 3
Study: GSE138646
